# Doxapram-2 mg/kg in Saline-Rat-Liver-3d

Organism: Rattus norvegicus
Source: Enrichr library DrugMatrix
Set type: genes differentially expressed in rat or human cells and tissues after a compound
Resource: https://ntp.niehs.nih.gov/drugmatrix/

Up-regulated or higher (284):
Acta2, Acy1, Adra2b, Ahcy, Aif1, Aifm1, Akap4, Akr1c14, Ankrd13c, Apcs, Apoc1, Apoe, Arl6ip5, As3mt, Asgr1, Atp5f1a, Atp5f1c, Atp5mc1, Atp5mc3, Atp5mf, Atp6v1f, Bri3, Brk1, C1qa, C1qb,
C1qc, C1s, C2, C3, C4bpa, C4bpb, C5l1, C9, Calm2, Capg, Ccl6, Cd302, Cd74, Cdc50a, Cdo1, Cept1, Cfap20, Cfl1, Chchd3, Chpt1, Churc1, Ciao2a, Cldnd1, Clec4a3, Clta,
Cmbl, Cmpk1, Commd6, Cope, Cops9, Cox7b, Cp, Csrp1, Cstb, Ctla2a, Ctss, Cxcl1, Cxcl9, Dnaja2, Dnajc3, Dnpep, Dstn, Dus1l, Ebpl, Eci3, Eef1b2, Eif5, Emc3, Erap1, Erlin1,
Fbxw5, Fcgr3a, Fgb, Fgf9, Fmo3, Fmo5, Fth1, Fyttd1, Gabarap, Gch1, Glrx3, Gls2, Gmfg, Gngt2, Gnmt, Gnpnat1, Gpnmb, Grpel1, Gsta3, Hadhb, Havcr1, Hck, Hdip1, Hikeshi, Hmgb1,
Hp, Hsd17b10, Hsd17b6, Hspa5, Hspa8, Hspb8, Icam1, Ilk, Immt, Isca2, Itih4, Itm2c, Pnp, Krcc1, Lamtor2, Lcn2, Lcp1, Ldhal1, LOC100910973, LOC120101643, LOC690768, Lsm5, Ltap1, Ly86, Lyz2,
Map2k5, Mat2b, Mbl1, Med21, Mgmt, Mgst1, Mpc1, Mrpl15, Mrpl18, Mrpl32, Mrps23, Mrps28, Mrps7, Mtx2, Nap1l4, Ndufb8, Ndufs2, Ndufs6, Ndufv2, Nfe2l2, Nifk, Nit2, Nme2, Nos2, Nqo1,
Nr1h3, Nudt4, Nxt1, Oas1k, Orm1, Os9, Ostf1, P4hb, Pacc1, Pbld1, Pcolce, Pdcd6ip, Pecr, Pex39, Pfdn5, Pfkfb1, Pgk1, Phb2, Plaat3, Plac8, Plpbp, Plrg1, Pnpla2, Polr2g, Ppp1ca,
Prxl2b, Psma2, Psma5, Psma6, Psmb10, Psmb3, Psmb4, Psmb7, Psmb9, Psmd2, Psme1, Psme2, Pts, Pxmp4, Rab5if, Ran, Rbbp7, Rbis, Rbm8a, Rbp1, Rdh16, Retreg1, RGD1309362, Rida, Rnaset2,
Rpl10, Rpl32, Rpl35a, Rpl39, Rpp14, Rps10, Rps17, Rps19, Rps20, Rps5, Rps6, Rps7-ps20, Rpsa, Rsl1d1, RT1-Da, RT1-DMb, S100a4, Sar1b, Sdcbp, Sdf2l1, Sdhd, Sds, Sec11c, Selenof, Selenoh,
Selenow, Sephs2, Serpina10, Serpina3c, Serpina3n, Serping1, Skap2, Smim14, Smim7, Snrpb, Snw1, Snx5, Sod2, Spp2, Sqor, Srd5a1, Stat1, Stat3, Stk10, Stmn1, Suclg1, SULT1C1, Sult1e1, Tacr1, Tagln2,
Tbca, Tfam, Tgoln2, Timm10, Timm8a1, Tm4sf4, Tmed2, Tmed7, Tmem11, Tmem14c, Tmem205, Tmem223, Tprg1l, Tspan12, Txn1, Txndc12, Tyrobp, Uba2, Ube2l6, Ugt2b15, Unc93b1, Uqcrc2, Uqcrh, Urod, Use1,
Usp18, Vdac2, Vdac3, Vim, Vtn, Wdr1, Yrdc, Zc3h15-ps3, Zfp638

Down-regulated or lower (316):
Gjb1, Ddc, Ptgr1, Pnrc1, Clpx, Rarres2, Cyp51, Fcgrt, Ube2f, Spcs3, Tsc22d1, Ca3, Cpn1, Mgat3, Sod1, Cyp4f6, Stard10, Scp2, Tat, Gys2, Lypla2, Cdh1, Eef2, Dram2, Hao2,
Furin, Slc19a2, Cox19, Dgat2, Alad, Cyp1a2, Akr7a3, Plau, Dio1, Tle5, Acsl1, Stac3, Kcna2, Slc17a5, Nr1h4, Dynlt3, Psmd3, Nit1, Insig2, Rpl6, Pkdcc, Xylb, Proc, Asic3, Gstt3,
Creg1, Aldh3a2, CES5, Znrf1, Haao, Otc, Sccpdh, Pmvk, Acly, Cyp7a1, Prodh2, Serpind1, Amfr, Dpp4, Gstm1, Gucy1b2, Ppp4r3a, Atp5pb, Vps51, Serpina3m, Slc27a2, Myd88, Sert1, Prlr, Azgp1,
Hrg, Akr1a1, Alcam, Swi5, Uhrf2, Ephx2, Hadh, Cyp2c6, Rheb, Ndufb11, Naxe, Dnajc12, Larp4b, Cyp2e1, Nme3, Slc10a1, Mvd, Rcbtb2, Dhrs1, Ces1c, Acaa2, Aadac, Pttg1ip, Apoa2, Msmo1,
Psma4, Inmt, Sec11a, Vkorc1, Itih3, RGD1565157, Abhd14b, Mif, LOC685548, Gckr, HSD3B, Oxa1l, Abcb11, RGD1565889, Mst1, Hhex, Nme1, Ubl4a, Cd14, Serp1, Fads2, Prph, Kank1, Mrps18a, Wbp2,
Nsdhl, Pemt, Cyp3a18, Ndufb10, Rdh7, Cideb, Psmd11, Cyp2a2, Cela1, Arg1, Adtrp, Pigr, Ang, Ssna1, Ndufb5, Glod5, Rps3a, St3gal6, Nedd4, Ppdpf, Fads1, Lhpp, Acaa1b, Rpl10a, Slc66a2,
Gars1, Sigmar1, Vegfa, Gamt, Tpt1, Arap1, Rab38, Sc5d, Ube2r2, Aox1, Fetub, Gbe1, Pxmp2, F10, Kynu, Lias, Ctdsp1, G6pc1, Acox2, Cyp3a23-3a1, Hmga2, Snx3, Ephx1, Pklr, Bzw1,
Akr1d1, Psmg1, Tmem176a, Stbd1, Acat1, Hmgcs1, Nrep, Pck1, Fabp7, Plpp3, Mrps5, Tnf, Selenop, Adi1, Pabir1, Gsta2, Abcc6, Slc22a7, Slc22a18, Banf1, Rps15, Crem, Stmp1, Cisd1, Bkgd,
Decr1, Tpsb2, Ywhag, Tsku, Hbs1l, Ncln, Acadm, Echs1, Ak3, Apoa1, Fmo1, Cdip1, Polr2i, Ndufaf8, Tst, Macrod1, Bckdhb, Hspe1, Reep6, Rrp7a, Gc, Lsr, Manf, LOC100125365, Alb,
Sdhb, Ccdc47, Rmnd5a, Cyp2f4, Kdelr1, Zfp36l1, Plg, Klkb1, Sdc2, Smagp, Echdc1, Napa, Trim28, S100b, Rnf128, Avpr1a, Acsl4, Cyb5a, Urah, Dpys, Gck, Gadd45a, Dhrs3, Uox, Hpn,
Gclc, Fasn, Slco2b1, Ypel3, Pon1, Stt3b, Srsf5, Ndufs7, Gldc, Grhpr, Tubb4b, Osgin1, Abcb6, Slc6a13, Acox1, Me1, Apoa5, Sparc, Ugdh, Dab2ip, Tln2, Id3, Esd, Ehhadh, Cpb2,
Mat1a, Slc39a8, Fabp1, Ppp1r3c, Asgr2, Ldha, Lrp1, Khk, Shmt2, Copb2, Lamtor1, Mrps24, RGD1564906, C13h1orf115, Nipsnap1, Tram1, Baat, Rpl18, Ibsp, Carhsp1, Glyatl2, Cth, Ces1e, Mtarc2, Cdc42,
Mtarc1, Trap1, Pgap6, Pgrmc1, Acadvl, Agl, Usp5, Pah, Tcea3, Adh1c, Bsg, Fcna, Rnls, Arf5, Sf3b2, Mrps12
